Organism: Homo sapiens
Source: Enrichr library RNAseq Automatic GEO Signatures Human
Set type: genes differentially expressed between conditions of a GEO RNA-seq study

Up-regulated or higher (250):
TRIM16 DPCD SHARPIN AC012314.5 TRAPPC1 CTD-2369P2.12 AP003419.11 BAG1 RBX1 MCTS1 PTMS ZCRB1 RPS7 SERF2 AC012314.2 MRPS33 COX6A1 OLA1P3 GAMT MRPL40 CCDC107 TECRP1 CCDC34 EMC9 CSAG3
PFDN4 RP11-468E2.2 KBTBD11-OT1 C5orf63 TBCA MICOS13 TRIM16L MYG1 FKBP2 HPCAL1 TMEM141 CDC26 NDUFA6 SF3B6 RP4-539M6.19 GHDC GSTA4 PSMB9 TMEM14C TMEM147 NDUFA7 FBXL9P HSD11B1L FAM161B RND1
NBDY NELFE TIMMDC1 MRPL54 CLDN4 BLVRA ATP5PD PRR5 NDUFB7 RDH5 OST4 AC007318.5 TMA7 SLC3A1 ALKBH7 YIF1B RP4-583P15.15 SLIRP AC012314.6 SMDT1 SERF1B TMEM101 CTC-260F20.3 RPS8 UQCRQ
ZBTB45P2 PIERCE1 RPL37 NMRAL1 EIF3CL RP11-435I10.4 RPS21 SARNP COX7B ANKHD1-EIF4EBP3 CKLF CFL1P1 SEC61B USE1 CCL2 UBL7 NDUFB9 ST20-MTHFS TIMM17B RBM34 NDUFAF2 APIP RPL18 KLHDC1 NUDT22
ANAPC11 MRPL53 FDPS ATP5ME COPE MTFMT CH507-9B2.3 MTND1P23 POLR1H AC012314.4 MRPL1 DYNLT2B PNKD TKT SYF2 SCO2 LSM3 STMP1 ATP2A1 RBIS CALML4 SDR39U1 NDUFB4 PSMB6 RP11-2C24.9
NDUFS8 GRM6 RP1L1 NDUFA8 RPS29 ITIH4 TALDO1 PBDC1 TNXA RP11-36C20.1 UBL5 G6PD MRPL24 DPM3 PHLDA3 MMAB GPC1 DGUOK AC090498.1 CFDP1 STUB1 COA4 RPL36 BLVRB RWDD1
COX6C ACOT8 AC012314.3 AC074141.1 NOP10 C12orf57 NPIPA7 PTTG1 RPLP2 GP1BB TEKT4P2 FMC1 BSCL2 UBXN1 NDUFB6 PSME2 IMPA2 TLE6 GSTO1 SMIM20 MRPL28 SMIM26 BACC1 HMOX1 THOC7
CCNB1IP1 HIGD2A NDUFA13 AC012314.1 PLGRKT RPL34 DNAAF10 SALL2 BOLA3 COX7A2 EIF1B PEMT MARVELD3 SREK1IP1 COA3 LYPLA2 DHRS4 APRT AP1S1 MCRIP1 NUBP2 ASPHD1 IFI35 RPL28 DHRS4L2
NAA38 TMED7-TICAM2 GSTP1 OFCC1 APOC1 EDF1 ITGAE NDUFS5 TM4SF19-DYNLT2B ACY1 ORMDL2 PEBP1 BOLA2B MRPL48 TWF2 BOLA2 POLR2H TUBA8 AC004057.1 AP000350.10 RPS28 RHEBP2 PLEKHJ1 DUS2 PIR
DECR2 AKR1C1 NDUFA2 MRPS21 MALSU1 FABP4 CCDC28B AC104534.3 RPSA2 RP11-146E13.5 DNAJC15 SURF1 ERH ELOB PSMB10 RPS5 LRRC75A RP11-345J4.5 COMMD4 SF3B5 SAPCD1 EIF3K ORAI1 UQCR10 IL15

Down-regulated or lower (250):
AC008522.1, ADAT1, ADNP2, AFF4, AHCTF1, AL109923.1, AL135787.1, AL513122.2, ANKRD17, ANKRD18DP, ARHGAP11A, ARID1A, ASCC3, ASH1L, ASPM, ASS1P12, ASTN2, ASXL2, ATF7IP, ATP11A, ATP5F1AP10, ATP9B, ATRX, ATXN1L, ATXN3L,
BAZ2A, BPTF, BRIP1, BRPF3, BZW1P2, CBL, CCDC88A, CD3G, CDK14, CENPS-CORT, CEP152, CH17-39B16.1, CICP27, CIT, CLASP2, CLSPN, CLSTN2, CNOT1, CREBBP, CRKL, CTD-3138B18.4, DDI2, DDX12P, DIDO1, DIP2B,
DMBX1, DMTF1, DSG2, ECT2, EIF1AXP1, EP300, EP400, EPG5, FAT1, FBXL18, FER, FOXO3B, FOXRED2, FRRS1, GARRE1, GOLGA8B, GON4L, GPR156, GTF2I, GTPBP1, HERC2P10, HIPK3, HK2, HUWE1, IKBKGP1,
IL1RAPL1, INCENP, ITGB1P1, JMJD1C, KIAA1328, KIDINS220, KIF20B, KLHL11, KMT2A, KMT2D, LIMS3, LINC01347, LMTK2, LRRC37A4P, LUZP1, MACF1, MAMLD1, MAP1LC3B2, MAP3K1, MCC, MDN1, MED1, MEF2B, MICOS10-NBL1, MKI67,
MPHOSPH9, MT-ND4L, MT-ND5, MTCL2, MTDH, MTOR, MYCBP2, MYO5A, NAPSA, NBPF19, NBPF26, NCOA6, NCOR1, NDE1, NKTR, NPAT, NPIPB4, NPIPB9, NSD1, NSD3, NUP153, NUP214, ONECUT2, OSBPL8, PANX1,
PCDHA11, PDPK1, PDPK2P, PDPR, PEAK1, PER3, PHC1P1, PHF20L1, PKD1P1, PLEC, POLR1A, POM121, POU6F2, PPM1N, PPP1R12A, PRR12, PRRC2C, PTPN11, PTPN14, PTPRS, RAB11FIP1P1, RAI1, RAPGEF2, RAPH1, RAVER1,
RB1CC1, RBL1, RGL4, RGP1, RGPD8, RHEBP1, RICTOR, RLIM, RNF111, RNF213, RNF38, ROCK1, RP11-1212A22.1, RP11-177C12.1, RP11-206L10.2, RP11-274B21.1, RP11-274B21.2, RP11-27I1.4, RP11-384K6.6, RP11-449H3.3, RP11-488L18.4, RP11-632K20.7, RP11-834C11.12, RP11-958N24.1, RPL18AP3,
RPRD2, SBNO1, SETD1B, SH3PXD2B, SIPA1L3, SKI, SKIL, SLC16A7, SLC22A15, SLC7A6, SMAD6, SMC1A, SMG1, SMG1P1, SOCS7, SOD2, SON, SPATA31C1, SPEN, SRCAP, SRRM2, STAG3L2, STAG3L3, STAG3L5P, SULT1B1,
SZT2, TACC1, TAOK1, TASOR2, TBC1D3I, TCF20, TEAD1, TET3, TGFBR1, TICAM2, TPRXL, TRAK2, TRAM2, TRAPPC10, TRHDE, TRIO, TRRAP, TTC3P1, TUFMP1, TUT7, UBAP2, UBE2SP1, UBN2, UBR2, UBR4,
UHMK1, UQCRFS1P1, USP9X, VGLL3, WASH5P, WNK1, XRCC2, XRN1, ZBTB21, ZBTB45P1, ZC3HAV1L, ZFHX3, ZNF106, ZNF221, ZNF275, ZNF318, ZNF33A, ZNF417, ZNF486, ZNF518A, ZNF609, ZNF614, ZNF816-ZNF321P, ZNFX1, ZRANB1

Set: Ppar Agonist Rosiglitazone Paracrine GSE115221 2
Study: GSE115221
